Gene list: CRCGN013_HEPG2_24H:J10
Species: Homo sapiens
Database: Harmonizome dataset Carcinogenome Chemical Perturbation Carcinogenicity Signatures
Description: n,n-dimethyl-n'-[3-(trifluoromethyl)phenyl]urea 2.51 um perturbation at 24 h in HEPG2 (Carcinogenome)
Set type: small molecule perturbation
Association: gene-small molecule perturbation associations by differential expression of gene following small molecule perturbation
Measurement: gene expression by L1000 assay

Increased expression (33):
- ADRB2 (adrenoceptor beta 2)
- MCOLN1 (mucolipin TRP cation channel 1)
- IKBKE (inhibitor of nuclear factor kappa B kinase subunit epsilon)
- UBQLN2 (ubiquilin 2)
- CIAO3 (cytosolic iron-sulfur assembly component 3)
- CEBPZ (CCAAT enhancer binding protein zeta)
- SQOR (sulfide quinone oxidoreductase)
- HERC6 (HECT and RLD domain containing E3 ubiquitin protein ligase family member 6)
- EVL (Enah/Vasp-like)
- MNAT1 (MNAT1 component of CDK activating kinase)
- CARMIL1 (capping protein regulator and myosin 1 linker 1)
- FZD7 (frizzled class receptor 7)
- LOC122526780 (uncharacterized LOC122526780)
- KLHL21 (kelch like family member 21)
- ABHD6 (abhydrolase domain containing 6, acylglycerol lipase)
- PPARG (peroxisome proliferator activated receptor gamma)
- ABCC5 (ATP binding cassette subfamily C member 5)
- SSBP2 (single stranded DNA binding protein 2)
- RPP38 (ribonuclease P/MRP subunit p38)
- LCN2 (lipocalin 2)
- ADAT1 (adenosine deaminase tRNA specific 1)
- MAPKAPK5 (MAPK activated protein kinase 5)
- KCNK1 (potassium two pore domain channel subfamily K member 1)
- RRAGA (Ras related GTP binding A)
- TIAM1 (TIAM Rac1 associated GEF 1)
- ZNF589 (zinc finger protein 589)
- SNX7 (sorting nexin 7)
- CRTAP (cartilage associated protein)
- NEK11 (NIMA related kinase 11)
- SMYD5 (SMYD family member 5)
- NR1H3 (nuclear receptor subfamily 1 group H member 3)
- EPN2 (epsin 2)
- POLR2K (RNA polymerase II, I and III subunit K)

Decreased expression (20):
TUBB6, CCNB2, CTNNAL1, PKIG, LDHD, CDKN1B, PPP2R3C, DHRS7, CCNB1, TLE1, MAPK13, TRAPPC6A, OXA1L, SNX11, HMGCS1, RFC2, ZMIZ1, PUM1, ARFGAP3, HLX
